Organism: Homo sapiens
Source: Enrichr library Old CMAP
Set type: genes differentially expressed after treatment with a drug or compound
Resource: http://www.broadinstitute.org/cmap/

Up-regulated or higher (100):
ZSCAN18, ADCYAP1R1, NOS1, ZNF365, ATP6V0A1, PFKFB2, RBFOX2, AKAP9, CLIC5, ROCK2, TNK1, LMNA, LAMA4, SIGLEC7, MB, DCAF4, RBMS3, TTLL1, DNMBP, DENND5B, RPL13P5, OSGIN2, DYRK1A, ERG, SEMA5A,
OGFR, CD300C, MPZ, ATF7, MOBP, QPCTL, ZNF500, JAK3, MEIS3P1, SLC48A1, RNF39, LRRC23, GPR137, GJA8, TNFRSF12A, MTSS2, FLJ42627, VAMP1, DNPH1, CXCL12, MOB3B, EGFR, DOK5, PIK3IP1, TRBC1,
CCDC40, ALDH3B1, SEMA7A, APBB2, CFAP410, KDM7A, ARRB1, KCNMB4, SLC10A1, CHRNB2, LAT2, SLIT1, PTPRM, MC2R, APOBEC3C, PI4K2A, PKD2L1, SCNN1G, HOXC11, SYT13, PDXK, INPP5K, MDM2, KRT6B, PDLIM2,
PLSCR4, COL15A1, ABCA2, VCX2, CAMK4, RHOBTB3, FCAR, RNGTT, HNF1B, IL15RA, MYCN, ICOS, PPP2R1B, PDLIM5, SOCS3, TRAPPC9, ADAM12, PRB1, KCND3, IL1R2, MYL10, CYP7B1, ATG10, MID2, SPTBN4

Down-regulated or lower (100):
CBX4, GPR27, CPTP, RNF122, NAG18, SGTA, SULT1B1, LTBP2, CIDEC, RTL8C, TUT1, GNG7, BHLHE41, GPRIN2, ZNF862, DDX60, SPACA9, RFNG, MON1B, SLC22A5, ZNF747, C22orf46P, MBTD1, ANXA2P2, KATNIP,
HYAL2, TSPOAP1, GAMT, USP27X, ADGRE5, CLDN15, LRFN4, ASAP1, CDR2L, ZNF767P, POR, RAC3, BPNT2, ALG12, POLR1F, SLC9A1, STK16, PADI1, FGL1, FLCN, SCAMP4, L2HGDH, B3GNT2, HAAO, CHRNA10,
TCTN2, FOXN2, BAHD1, FIP1L1, GSTA4, LRRK1, KPNA4, BBOF1, NPIPB3, CISH, C9orf40, STUM, ZNF696, ZNF37BP, TMC7, PIN1, SLC29A3, NME3, MTA2, ATP8B2, SND1-IT1, IFNAR1, CD34, ABHD17B, EPHB6,
CRYL1, SIRAL2, ADGRE2, DEF6, ASPN, POLD4, ZNF428, POM121, CKB, ZDHHC14, MUL1, KLF11, USB1, ADA2, VPS33A, ACP6, NINJ1, KDM5C, FAM114A1, SURF2, PPT2, VPS37B, BAG4, NCS1, SIAH2

Gene list: cortisone-2385
